Increased/decreased drug resistance in K-562, Formaldehyde 100.0 µM
Homo sapiens, BioGRID ORCS

A CRISPR screen was carried out to identify candidate genes that increase sensitivity or resistance to formaldehyde when disrupted.

Cells: K-562 (Chronic Myeloid Leukemia Cell Line)
Setup: Drug Exposure, 8 Days, Formaldehyde 100.0 µM
Phenotype: response to chemicals
Library: Brunello (human) (CRISPRn, knockout, Cas9)
Format: Pool, positive and negative selection
Genes scored: 19114
Analysis: EdgeR
Hit criterion: Score.1 (Log2) > 0.05 AND Score.2 (FDR) < 0.01 OR Score.1 (Log2) < -0.05 AND Score.2 (FDR) < 0.01
Study: Zhao Y (2020), PMID 33189395

Hits (901):
NF1, SNCA, CCDC8, OIP5, EPOP, NFKBIE, BHLHE22, LIX1L, NR5A1, EXOSC6, MAML1, ZNF296, MORN1, FAM120AOS, KLF14, CT47A8, SIRAL2, ING5, AHNAK2, PTH2, PIGZ, PEX39, VKORC1L1, PRDM6, AMER2,
ATE1, PPP1R14C, OR51E2, LINC02909, BASP1, FOXQ1, SLC2A11, ZNF425, CRH, C2CD4B, PAOX, ADAM33, B3GNT6, FOXE1, LEMD2, SCML4, CTAG1B, CFAP276, POU5F1, VDAC1, CT47A5, MNX1, FRMD1, GPR15, MS4A10,
RAB9B, PDAP1, CT47A6, VDAC3, H2AB1, VAX1, CRCT1, LGALS7B, CPTP, SNX1, FBXL6, SLC25A24, CCNI2, ZNF615, PTPRCAP, RAX2, CHST1, SBNO2, ACBD3, SOX3, HMX3, PRRX1, BORCS6, EGR4, PGRMC1,
CCNE2, TSPY3, FBXO33, LINC02898, TMEM218, RNF157, NTMT1, GAREM2, PLEKHG7, DUOX1, HABP4, NSMF, SOCS2, CHMP4C, ISX, COX7A1, SRCIN1, B3GNT2, AMPD2, PLPP4, SIGLEC14, TASOR, NKX3-1, CCDC62, HAS1,
H2AC14, PEPD, ZBTB38, AQP12B, VDAC2, C4orf46, DRC3, CFAP210, NPTX2, ZNF780B, TRIM49D1, H2AB2, SOX14, SPANXA2, TAL1, FLCN, ERFE, ASCL1, PRR23A, C11orf98, PAGE1, LINC01750, TSPY8, ZDHHC18, TMEM134,
PXYLP1, FAM181A, CAMK2A, KIAA2013, CCP110, KANK3, IGF1, CCSAP, ID4, ANKRD39, LCE1D, SMIM11, CYB5R1, TAS2R1, ADD2, ZNF467, TAF4, DPP9, MEX3B, KRTAP5-5, TTLL10, GPAT4, MYOD1, TAS2R31, PID1,
NANOS1, HOXC11, CHP1, CIMIP1, UTS2B, MAGEC1, TAS2R60, RBL2, LIPN, IGF2R, SPRYD4, MIXL1, MARK2, HGD, SPANXA1, ARMCX2, ENDOG, PGRMC2, FAM229A, CCDC122, ITGB3BP, LDB3, ACOT11, FRY, DNAJA1,
PTGFR, GCSAML, ATN1, IER2, FMR1, CHI3L2, FNDC7, PCDH1, TSSC4, KRT9, FAM76A, IGSF3, AOC1, ATL1, SGCZ, TECPR1, PNCK, ACP1, ITPRID1, CT47A12, LRIG2, BBS9, PRR34, FHL2, JPH3,
CT47A7, CIMIP5, TEAD4, PRDM13, FLVCR2, ZNF770, DNAJB2, FAM171A1, MAGEC2, KCNK17, TSPY10, FOXE3, NKX2-2, GADL1, ING2, ANXA2, SPATA25, ALLC, HPS6, CBLN3, KDM6A, ATG9A, MAPDA, KLHL35, MPP1,
DCAF12L2, LUC7L, ADGRE1, ZAR1L, TPP2, PANO1, MXRA8, ULBP3, HECTD3, CBLC, SCIN, SSBP4, TMEM41A, EIF2B4, PTGES3L, EVPLL, CWC27, MAP4K5, AVPR1B, DPEP3, ZNF597, MSL2, LMO1, MGAT4A, SH2D5,
GPRASP3, CYS1, LRRC71, LYPD5, TAS1R1, LRRC59, NUDT15, PRKDC, SARAF, LORICRIN, IQCF3, KLK9, ADM2, FASN, HAX1, NRGN, MAGEA10, NFIC, GPR135, KCNK9, ABHD3, P3H1, OSTM1, UCP2, ZFP82,
UBE2Q1, PROKR1, EPG5, BHLHE40, PRR18, DISC1, RNPEPL1, ANKRD17, TMEM190, CIC, AP4B1, PHACTR3, TRIM63, PCDHGB2, EPCAM, DUSP9, ONECUT1, ZBED3, SLC8A1, KMT2D, IKZF1, C22orf42, NEMP2, GPATCH2L, ZNF521,
HPF1, NTN4, RLN1, SH2B3, SLC43A1, HINT3, CREBBP, PPP1R42, GRTP1, NRK, PATJ, ARRDC3, PNPLA4, MORN4, TNNI3, ZNF577, ZNF705B, TACSTD2, OR4D11, ZKSCAN1, DEPTOR, SLC13A4, SYP, SNX31, NR2E3,
SMIM8, URAD, IRF2BPL, DISP1, NUDT17, PCK1, CFAP141, MANSC4, TMEM220, TMEM44, GOT1L1, MAGEA9B, C10orf62, PALS2, SLC25A37, DET1, SLC4A11, DYNLT2, PSTPIP1, EPHA8, SULF2, RAD23A, PRM1, ABHD14B, MGAT2,
BPGM, INKA2, SMARCE1, CLIC4, RALBP1, VCF2, MIR3667HG, NT5M, DCD, KMT2C, ZBED4, EPHB4, VEZF1, TMEM127, SVIP, IFI16, CLEC14A, ATF6, FUCA1, PYGM, UCMA, RGPD4, MCTS1, NCOA6, TLDC2,
CHCHD10, COL10A1, CS, BPY2B, ZDHHC13, OPRPN, WLS, LLGL1, IGF2BP2, HHEX, MIGA2, KCTD17, TEKT2, LRRC63, ARHGEF10, OR51A2, ZSCAN25, UBL7, RASA2, SYCE1L, B9D2, USP13, NUAK1, NAV2, LGALS9C,
IL13RA1, DUSP23, BPY2, APCDD1, ZNF705D, SRD5A1, FOXC1, DLAT, AKAP8, DUSP16, INSR, COL23A1, PGA3, MYMK, THBS2, RNF26, EGR2, CRBN, FIRRM, ATF7IP, LGI3, TARM1, SIAH1, MAZ, LCN6,
ZNF709, PA2G4, TK1, NDUFB4, C3orf18, BTBD1, MYO9B, SPSB3, PRPF39, ZNF699, NXT1, PCGF5, MBD3L2, LNP1, RER1, FSTL3, DAGLB, NHEJ1, ZMIZ1, ECSIT, SLC47A2, LUC7L2, CCND2, NEK1, TBC1D24,
H2AC18, BORCS8-MEF2B, MVD, DGAT1, OR2A42, USP48, NDUFS1, GPATCH4, ZBTB7B, SLC1A5, SLC43A2, LPIN1, SLC12A2, PPIH, HEXA, AIP, CENPX, ZNF687, PTP4A2, APRT, TUBA3D, OR14C36, WRNIP1, COMMD9, NDUFAF6,
RECQL4, ADGRG5, DCAF7, PEX14, JAG1, NPRL3, CALB1, E2F4, MSRA, HRAS, DUS1L, SCN5A, MIDN, PSTK, COQ10B, MTR, OPN5, PEX5, WARS2, INTS6, NAXD, PPOX, NARS2, FOXO1, MAP7,
XPO4, TADA3, GTF3C4, HIVEP1, TBX2, ZRSR2, COQ7, SCAP, VIM, NCOA1, ZNF692, GTF3C5, BRAT1, ANKLE1, CHTOP, PPME1, CTPS1, LSM1, LYRM1, MLLT1, XRCC1, C2orf68, CHCHD1, ZC3HC1, ADRB2,
DCP1A, DMAC2L, POLE4, SREK1, RPL29, ATP23, HOXA9, RMI2, KIDINS220, RAB2A, METTL14, SDHAF2, EIF3K, KMT2B, CCNL2, PRUNE1, NBN, PARP1, TRIM27, H3-4, GABPA, UMPS, PTBP1, TKT, SLC25A19,
PPP4R3A, UGCG, PARK7, NDUFA9, B4GALT2, BRAP, LUC7L3, MT2A, TFAP4, RNASEH2A, TTI1, OAZ1, EXO1, CTDNEP1, TRAIP, FAR1, RIF1, ATM, GEN1, SPANXD, OXSM, PCLAF, ORM2, JMJD1C, RBM5,
FANCF, PPIL1, CYP11B2, SLC75A1, GDI2, NOTCH1, SMYD3, PLA2G12A, DEPDC1B, CCDC71L, ZFR, CDC50A, CSTB, EHMT1, KPTN, TBPL1, VPS35L, SELENOK, CDC26, URI1, GNPNAT1, GLS, PPP1R1C, ZW10, NFE2,
TRIM59, RFWD3, CXCL10, PMS2, ING4, ALAD, BRPF1, MAFG, DNAJC2, DCAF15, CCNE1, TMEM167A, ACTB, TNFAIP6, AMFR, NDUFB7, CCNF, STRAP, SP3, UFM1, CXCL2, ALG1, RFT1, NRAS, CNEP1R1,
ATP5PF, EIF3E, FDXR, DUSP8, BNIP3L, USP18, SKA2, CHMP7, FAM50A, CARM1, PFDN5, NDUFA1, GTF2H5, FANCB, ACAD11, MED16, OTUD6B, ALDOA, KDM2A, HOMER2, MAPK14, RPTOR, ELOF1, CTBP1, DAPK1,
GPX3, RAD51B, PMAIP1, MCAT, TRA2B, FANCA, FAAP24, MT1A, RAB25, RNF20, TBP, GABPB1, MCEE, UBE2T, IGFBP4, TRMT61A, POLE3, UBE2G2, OTUD5, CSNK1D, NOB1, FANCD2, PIK3R2, EAPP, GAB1,
RPP21, SUCLG1, RAB9A, PLCG1, ZCCHC8, RAB31, OSGEP, MND1, SYPL1, MNAT1, C1D, GNA11, MCM3AP, DDB1, PDIA3, MEF2D, EPO, STK24, TMED10, GYPA, IMPA1, TAF5L, BEND3, FANCG, ASNS,
FLII, GOLGA6C, HSF1, RPS27L, IGFBP7, NDE1, DPH2, MTG1, OXSR1, BRIP1, NANS, ARMC5, ERCC2, CPOX, HLA-DQA1, RPLP0, GLRX5, CASP4, GPHRA, SNX11, SMARCB1, CHMP5, SLC30A9, MT1X, RREB1,
SGMS1, PTPA, CDC73, ERCC8, TMSB4X, RUNX1, CHTF8, PGD, RAD51C, TNPO1, PPIL3, SDHA, DUSP11, MTCH2, DPAGT1, TECR, DPH1, RFNG, CBR3, FANCM, ADM, GPN1, UQCRFS1, GNGT1, MRE11,
MAPK8, RNASEH2B, SERPINB3, RPL41, AURKB, POT1, CT45A3, COX8A, CHMP6, FANCL, EMC2, SEC61A1, RPL39L, DNAJC7, RAB35, RHEB, GSS, LSM5, DNAJB9, PKM, POLRMT, IL1A, FANCI, SREBF1, DTYMK,
SKP2, ITM2B, GCSH, HSP90AB1, AMY2B, SNRNP40, PTPMT1, BARD1, TEDC1, TPMT, SMC5, SMCHD1, NPRL2, DDI2, UROS, TPSAB1, SNAPC1, NUP37, HSPB3, ESD, PUM3, GNE, TMEM97, RPS23, RPL8,
ADH5, CAB39, VMP1, MT1M, NCAPG2, OST4, HLA-A, FTH1, CCNL1, NUDT16L1, BIRC5, DAXX, FANCE, NR2F2, WDR18, GADD45B, HNRNPD, ACO2, WDHD1, MRPS34, WRAP73, TPI1, POLD1, XRCC3, MRPS18B,
CYC1, MECR, PMVK, LSM6, ATP5F1A, TRRAP, NMNAT1, UBE2D3, VPS28, FAAP100, SRP14, NOLC1, NGLY1, DFFB, VAPB, IDH3A, DRAP1, EIF6, NAA50, CENPK, TFAM, ELAVL1, RPE, RAB5C, MRPL13,
UBXN4, DSCC1, COPS5, PAICS, INTS8, EED, POLE2, DOLK, METTL17, NHLRC2, VAMP3, ANKRD10, THG1L, RPL4, UQCRB, ORM1, SOD2, ELP1, FANCC, GMPPB, HSD17B11, FEN1, MRPL41, ATG12, PPP6C,
CABIN1, RUVBL1, CKS1B, FGF13, MOCS3, WDR1, RPL30, MRPS2, DPH5, LIPT2, TPT1, CDIPT, SNRPA1, DUT, UBTF, DNM1L, TCP1, POLR1C, YARS2, COA7, MRPS23, COA6, PET117, POLR2I, IARS2,
PFDN2
